# GPR82 knockdown 96h HEPG2

Organism: Homo sapiens
Source: Enrichr library L1000 Kinase and GPCR Perturbations
Set type: genes differentially expressed after knockdown, knockout, mutation or overexpression of the named gene
Resource: https://clue.io/

Up-regulated or higher (300):
AAK1, ABCC3, ABCF2, ACAD10, ACOX1, ADAM18, ADNP, AFG2B, AMFR, ANKS1B, APC, APOBEC3G, APOE, ARFGAP1, ARID3A, ATP2B3, ATR, BAZ1B, BCOR, BRD4, BRD7, BRF1, BTN2A2, CACNA2D1, CACNB1,
CAND1, CARTPT, CATR1, CATSPERZ, CBX8, CCAR2, CCDC134, CCN4, CCNP, CEP290, CERT1, CHCHD3, CHIA, CNN1, CNNM4, CNOT4, CNTFR, CPEB1, CPT2, CR1, CRACDL, CRNKL1, CRTC1, CRYBB2, CT55,
CTCF, CYP2A7P1, DCAF4, DGKI, DHX38, DOCK5, DRICH1, EEF1AKMT2, EFHD2, EIF3M, EIF5B, ENTPD4, EPHB2, EXOSC2, EXOSC4, F2RL3, FADS1, FAM215A, FAM89B, FARS2, FBXO4, FGF6, FGF7, FKBP1A, FKRP,
FLT4, FMNL1, FN3KRP, FOXD2, FOXD3, FOXK2, FRS3, GADD45GIP1, GCAT, GDF15, GDPD5, GLMN, GLRA1, GNG7, GNL3LP1, GPR68, GPR88, GRINA, GRK6, GSTM4, H3-4, HCFC1, HCK, HCN4, HCRT,
HDGFL3, HERC1, HNF1A, HOXC11, HS3ST3B1, HUNK, HYDIN, ID2B, IFITM3, IFNGR2, IGF2R, IGKC, IL10, IL15RA, IL17A, INPP4A, IQCB1, IRF2BP1, ITGAX, KCND3, KCNJ12, KCTD20, KHDRBS3, KIF25-AS1, KLHL28,
LIG3, LIMS3, LMTK2, LOC100130331, LOC100506571, LOC57399, LOC647070, LRRC36, LYRM9, MAOB, MAP4K4, MCAT, MEOX2, METTL22, METTL4, MGAT5, MID1, MOXD1, MT3, MT4, MUC1, MYF5, MYL7, MYOM2, MYT1L,
NCAN, NCK1, NDUFAF5, NDUFB7, NEDD4L, NEUROG1, NEUROG3, NFKB2, NFRKB, NGB, NHEJ1, NINJ1, NLGN1, NLRP2, NMRK1, NOP16, NR3C2, NRDE2, NTRK3, NUP160, ONECUT1, OR10H1, OR2J3, OR7A17, OSGEP,
P2RX2, P2RY13, PACC1, PACS1, PADI2, PARD6A, PCDHB8, PDE4A, PDE4D, PDS5A, PDX1, PDZRN4, PFKFB4, PHC1, PHF24, PITPNM1, PLA2G5, PLCH1, PLEKHA2, PLEKHO2, PLXNA1, PMS2P5, PNMT, POU2F1, PPM1F,
PPP1R12A, PPP4R2, PPP4R4, PSMB1, PTPN14, PTPRJ, PWP2, R3HDM1, RAB3GAP1, RAPGEF2, RAPSN, RBBP9, RBFA, REST, RFC4, RFX3, RPL17, SAP130, SAP30L, SARDH, SART3, SCAP, SENP2, SF3B2, SH2B3,
SH2D3C, SHTN1, SIGLEC1, SIRPG, SIRT5, SKI, SLC16A8, SLC25A10, SLC25A22, SLC26A1, SLC38A10, SLC52A1, SLC66A3, SLC6A13, SMAD2, SMAD4, SMARCD1, SMC5, SMG6, SNCG, SPA17, SPATA1, SPN, SRF, SSX7,
STK4, STRN4, SULT4A1, SYN3, TADA3, TAF6, TAPBP, TBC1D22A, TBC1D5, TCP10L, TEKT2, TGS1, THRA, THSD7A, TLX3, TMEM39A, TMPRSS15, TNFRSF9, TNRC6B, TRAT1, TRBV10-2, TRIM26, TUB, UBA5, UBE3A,
UBXN2B, UBXN7, ULK4, UNC13A, UPK3A, URB1, URI1, USP36, VAMP2, VSX1, XCR1, XPNPEP3, XYLB, ZC2HC1A, ZFHX2, ZFP2, ZFR2, ZIC4, ZNF280B, ZNF304, ZNF391, ZNF518A, ZNF528, ZNF580, ZNF787

Down-regulated or lower (300):
FBXO38 PNLIPRP1 SP100 DNAH2 GCK LSM7 ATG3 IRX4 YIPF4 GALNT14 PSG9 CTNNA1 IL36RN INS SLIT3 NAGK TTC22 USP34 MTMR3 UBE2A ACOT9 BAZ2A LINC02249 MBNL1 RAB3B
PKLR C3orf18 FNTA STAMBPL1 EXOC6B PROZ TKT ZGPAT PPP1R13L S1PR5 TEX13B SH3PXD2A TMEM53 ATP6V1D OTUD7B OCRL NEURL1 PDE6A GPATCH8 CATSPERG HOXC5 PAX5 DUSP6 HTR7P1 SCGB1D2
OSGIN2 ZBP1 NAA11 SCAF11 ERN2 POLR1F FABP2 NEUROG2 NIN DLEU2 TPPP FASTK ITGA10 HOXD9 ZNF750 SDC4 AKAP4 CTNNA3 KRT85 KCNQ1DN FGF23 FCN2 CAPN11 KPNA6 TP53AIP1
SLC11A2 OR5I1 TMPRSS4 KRT36 GCM1 CIC PAGR1 IFT140 NFIX SNAI1 SPAG7 MEPE MMP20 MAN1A2 SLC4A5 ITSN2 LINC03124 ADAM17 FMO4 PSMD6 ACTN4 KPNA1 PAK1 SMAD9 GALT
GOLGA2P5 ADAM20 VASP ZKSCAN3 PLA2G2E GRN GSTA3 NUDT7 RNF14 H4C2 CCND3 TTLL5 KRT19P2 GMEB1 NTAQ1 EFR3B DRG1 SLC9A6 CER1 LRRC75B ADRB2 DMP1 SPHK1 SLC39A1 PDZD7
ARL8B PRRC1 SNRPB2 TGFBI EIF2S3 CTDSP1 IL36G TBC1D22B H4C1 MYO19 ZNF263 MS4A5 MFSD6 RGR FOXB1 GSN-AS1 HESX1 DDX5 ZNF385D CA5B PUM2 CRBN CENPT SSR3 MAPK8IP3
HAUS7 SMA4 BTF3 GINS4 SLC38A1 ASIC4 PFDN5 TSC1 STK38 LOC100507424 GSC2 PRPS1L1 SLURP1 MPL CYP2B6 HRH3 CRYBG2 TPI1 H2BC13 ESPL1 SPINK5 VIPR1 RREB1 FN1 PIK3R4
HIKESHI CLCN6 RHCG SCARB2 USPL1 GLP1R DAAM1 BMP8B MRPS14 OXT LLPH HOXA1 SPON2 PVT1 PABPN1 GPR135 ROBO4 ZNF24 DDIT3 WASHC4 TACR2 NAB1 THOC2 STUB1 BTN2A3P
SAMD14 LPA HP1BP3 TEDAR KYAT3 AGER LOC145678 C13ORF41 NR2F6 TBC1D2B KREMEN2 TBK1 HIP1R HOXB3 LRRN2 ARHGEF15 CHRNA10 TREH TBC1D29P DARS2 DNAI1 PIWIL1 SAA3P LOC100131825 MCPH1
STAT2 ZBTB7C HSD17B11 RBP3 EIF5 GYPA PPP3CA KRTAP5-9 MYRF MATK EPS8L2 PAX3 FGF8 MYCNOS FAAP100 PSMA2 CD207 WIZ IK KANSL2 RPS3 KRT32 ENDOU SLC8B1 PGP
MYCN SSH3 HUS1 IVL EPHA1 FSHR RNFT1 IDS CHAF1B DGKE PPT2 MYOZ3 BTN1A1 NAA80 USH1C EPPK1 NBPF10 HGFAC RAP1GAP2 HK2 CCR10 NME1 CDHR5 ABCA6 ADPRM
CREBZF HOXB6 IFIH1 ILKAP SPSB1 COPS6 ZNF207 ABHD5 F10 SLC25A42 S100A5 TSC2 OR1A1 DOCK9 OR1G1 GTF2A2 FAT2 TRAPPC8 TRHR DDX39A AKAP8 UCKL1 FOXE1 RPS20 EPO
